CRCGN014_HEPG2_3H:N08
Homo sapiens, Harmonizome dataset Carcinogenome Chemical Perturbation Carcinogenicity Signatures

glutaraldehyde 38.8 um perturbation at 3 h in HEPG2 (Carcinogenome)

Set type: small molecule perturbation
Association: gene-small molecule perturbation associations by differential expression of gene following small molecule perturbation
Measurement: gene expression by L1000 assay

Increased expression (40):
ABCC5, EGR1, ANO1, ALDOC, JUN, HSPA1A, MYLK, CCNF, ZFP36, TRIM13, JMJD6, STK10, EPN2, HPRT1, CCP110, CEP57, DDIT4, TIPARP, TERF2IP, H2BC12, MAP7, INPP4B, BAMBI, EZH2, ZW10,
FOSL1, IER2, HMOX1, CYCS, SSBP2, NKAPD1, SMC3, HYOU1, PPP4R3A, RASSF1, NUDT9, THUMPD2, DIXDC1, TOR1A, EXOSC4

Decreased expression (31):
CCNB2, LDHD, IARS2, PCCB, MYC, OXA1L, SLC35F2, ATP6V1D, PCNA, CCNB1, TRIB3, SLC25A13, PSRC1, ST6GALNAC2, DERA, VAT1, PEG10, ADAM10, NRIP1, CD320, ARID5B, CGB8, TBPL1, BIRC2, TXNDC9,
IDH1, PDCD6, TLCD3A, CEBPA, PPIP5K1, GJA1
